# CPC015 HT29 6H-securinine-10.0

Organism: Homo sapiens
Source: Enrichr library LINCS L1000 Chem Pert
Set type: genes differentially expressed after treatment with a drug or compound
Resource: https://clue.io/

Up-regulated or higher (34):
- ACSBG1 (acyl-CoA synthetase bubblegum family member 1)
- AMPD1 (adenosine monophosphate deaminase 1)
- ANKRA2 (ankyrin repeat family A member 2)
- API5 (apoptosis inhibitor 5)
- APOE (apolipoprotein E)
- ASIC2 (acid sensing ion channel subunit 2)
- B9D2 (B9 domain containing 2)
- BBS4 (Bardet-Biedl syndrome 4)
- BNC2 (basonuclin zinc finger protein 2)
- C1QA (complement C1q A chain)
- C1QB (complement C1q B chain)
- CASP1 (caspase 1)
- CCL17 (C-C motif chemokine ligand 17)
- CD81 (CD81 molecule)
- CDHR1 (cadherin related family member 1)
- COCH (cochlin)
- COL1A1 (collagen type I alpha 1 chain)
- DNAI2 (dynein axonemal intermediate chain 2)
- EML3 (EMAP like 3)
- EP300 (EP300 lysine acetyltransferase)
- FAM149B1 (family with sequence similarity 149 member B1)
- GPC1 (glypican 1)
- GTSE1 (G2 and S-phase expressed 1)
- HYOU1 (hypoxia up-regulated 1)
- ITIH4 (inter-alpha-trypsin inhibitor heavy chain 4)
- MELK (maternal embryonic leucine zipper kinase)
- NPEPL1 (aminopeptidase like 1)
- NUSAP1 (nucleolar and spindle associated protein 1)
- PHGDH (phosphoglycerate dehydrogenase)
- POLD4 (DNA polymerase delta 4, accessory subunit)
- PTK2B (protein tyrosine kinase 2 beta)
- SH3BP5 (SH3 domain binding protein 5)
- SMC1A (structural maintenance of chromosomes 1A)
- SYNGR3 (synaptogyrin 3)

Down-regulated or lower (51):
- ADGRG1 (adhesion G protein-coupled receptor G1)
- ATP6V0C (ATPase H+ transporting V0 subunit c)
- DR1 (down-regulator of transcription 1)
- CDC14B (cell division cycle 14B)
- CASP6 (caspase 6)
- COL11A1 (collagen type XI alpha 1 chain)
- CYP1A2 (cytochrome P450 family 1 subfamily A member 2)
- CALM1 (calmodulin 1)
- ELK1 (ETS transcription factor ELK1)
- BHMT2 (betaine--homocysteine S-methyltransferase 2)
- JHY (junctional cadherin complex regulator)
- DTNA (dystrobrevin alpha)
- LBP (lipopolysaccharide binding protein)
- DCAF16 (DDB1 and CUL4 associated factor 16)
- FOXM1 (forkhead box M1)
- PLEKHH3 (pleckstrin homology, MyTH4 and FERM domain containing H3)
- CLPP (caseinolytic mitochondrial matrix peptidase proteolytic subunit)
- DENR (density regulated re-initiation and release factor)
- FERMT2 (FERM domain containing kindlin 2)
- ARSD (arylsulfatase D)
- NUS1P3 (NUS1 pseudogene 3)
- AFF1 (ALF transcription elongation factor 1)
- ERG28 (ergosterol biosynthesis 28 homolog)
- NRSN2 (neurensin 2)
- FAM234B (family with sequence similarity 234 member B)
- CTTN (cortactin)
- BAIAP3 (BAI1 associated protein 3)
- ADK (adenosine kinase)
- AP3S2 (adaptor related protein complex 3 subunit sigma 2)
- ARL3 (ARF like GTPase 3)
- TCP11L1 (t-complex 11 like 1)
- CMPK1 (cytidine/uridine monophosphate kinase 1)
- GFPT1 (glutamine--fructose-6-phosphate transaminase 1)
- CAPN1 (calpain 1)
- FAM174B (family with sequence similarity 174 member B)
- ACO2 (aconitase 2)
- CREBL2 (cAMP responsive element binding protein like 2)
- APOA1 (apolipoprotein A1)
- AURKA (aurora kinase A)
- NRTN (neurturin)
- NPRL2 (NPR2 like, GATOR1 complex subunit)
- ART3 (ADP-ribosyltransferase 3 (inactive))
- APOBEC3B (apolipoprotein B mRNA editing enzyme catalytic subunit 3B)
- PPIB (peptidylprolyl isomerase B)
- EIF1 (eukaryotic translation initiation factor 1)
- APOBEC3A (apolipoprotein B mRNA editing enzyme catalytic subunit 3A)
- RABEPK (Rab9 effector protein with kelch motifs)
- PLCB3 (phospholipase C beta 3)
- CYP2E1 (cytochrome P450 family 2 subfamily E member 1)
- COPB2 (coat protein complex I subunit beta 2)
- AOX1 (aldehyde oxidase 1)
